# estradiol 5757 human GSE4668 sample 3061

Organism: Homo sapiens
Source: Enrichr library Drug Perturbations from GEO
Set type: genes differentially expressed after treatment with a drug or compound
Resource: http://www.ncbi.nlm.nih.gov/geo/

Up-regulated or higher (331):
ABAT, ACAT2, ACLY, ACOT13, ACTB, ACTG1, ADK, AGR2, AHSA1, AIMP2, AKR1C1, AKR1C2, ALDOC, AMZ2, ANP32B, ANXA1, ANXA2, AP1S1, AP3S1, ARMCX3, ARMCX6, ARPC1B, ASS1, ATP5F1A, ATP5F1B,
ATP5MC3, ATP5MF, BASP1, BEX3, BLOC1S5, BRD2, BZW2, C1QBP, C6orf62, CA12, CARHSP1, CAV1, CBX3, CCN5, CCNB1, CCNB2, CCNG1, CCT3, CCT4, CCT5, CCT7, CEBPB, CFL1, CHCHD3, CLTC,
CMTM6, CNOT7, COX5A, COX6C, COX8A, CSDE1, CSE1L, CSTB, CTSD, CYC1, CYP51A1, DAP3, DBI, DDAH1, DDX21, DDX39A, DDX47, DDX5, DENND10, DEPTOR, DHCR7, DLD, DLST, DNAJA1, DYNLL1,
DYNLT3, EBP, ECHS1, EEF1G, EEF2, EIF4H, EIF5A, ELOVL2, ELOVL5, ELOVL6, EPCAM, ESD, EVL, FABP5, FADS1, FBL, FDFT1, FDPS, FHL2, FKBP3, FOXO3, FTL, G6PD, GAPDH, GARS1,
GBE1, GFRA1, GGCT, GLA, GLO1, GNAS, GREB1, GTF3A, H1-10, H2AZ1, H3-3B, HDAC2, HINT1, HLA-A, HMGA1, HMGB1, HMGB2, HMGB3, HMGCR, HMGN2, HNRNPA2B1, HNRNPH1, HNRNPR, HPRT1, HSP90AA1,
HSPA5, HSPA8, HSPB1, HSPB8, HSPE1, IDH1, IDI1, IER3, IGFBP4, INSIG1, IRAK1, IRS1, JPT1, JUND, KPNA2, KYNU, LAPTM4B, LDHA, LGALS1, LGALS3, LOC100507328, LSS, MAGED1, MAPK6, MCM2,
MCM6, MCM7, MDH1, MELK, MEST, MGP, MIF, MORF4, MORF4L1, MORF4L2, MRPL24, MRPL3, MRPL49, MRPL9, MSMO1, MTHFD1, MTHFD2, MZT2A, NAP1L1, NCKAP1, NDUFB4, NDUFS1, NDUFS3, NHP2, NME1,
NOL11, NOP10, NPC2, NPM1, NPY1R, NRAS, NRIP1, NUTF2, OLA1, OPHN1, PAICS, PAPSS2, PCCB, PCLAF, PFKP, PFN1, PFN2, PGK1, PKM, PLS3, POLR1D, POMP, PPA1, PPDPF, PPIA,
PRC1, PRDX1, PRDX4, PRDX6, PRPF19, PRPF8, PRR11, PRSS23, PSMA4, PSMB1, PSMB5, PSMC1, PSMC2, PSMD12, PSMD14, PSMG1, PTGES3, PTMA, PTP4A1, PTTG1, QPRT, RAB31, RAB5IF, RACK1, RAD23B,
RAD51C, RAN, RBBP7, RBBP8, RBMX, REPIN1, REXO2, RHOA, RHOBTB3, RHOD, RPL13, RPL13AP6, RPL21, RPL29, RPL36AL, RPL4, RPL5, RPLP1, RPN2, RPS17, RPS20, RPS26, RPS27, RPS3, RPS8,
RPSA, RRM2, RTN4, RTRAF, S100A11, SAE1, SCD, SEM1, SEPTIN9, SETP4, SF3B2, SFN, SFPQ, SH3BP5, SHLD2, SIAH2, SLC19A2, SLC25A3, SLC26A2, SLC38A2, SLC6A14, SLC7A5, SNRPA1, SNRPB, SNRPC,
SNRPE, SNRPF, SOD1, SOX4, SQLE, SRP9, SRSF2, SRSF3, TACC2, TAGLN2, TARS1, TCEAL4, TFF1, TFRC, THOC7, TIMP1, TKT, TMED3, TMEM164, TMEM97, TMSB10, TOMM7, TOP2A, TPBG, TPD52L1,
TPM1, TPT1, TRA2B, TRIM28, TST, TUBA1A, TUBA1B, TUBA1C, TUBB, TUBB3, TUBB4B, TUBB6, TYMS, UBC, UBE2C, UBE2E1, UBE2S, UBE2V1, UFD1, UNG, UQCRFS1, UQCRQ, UXT, XBP1, XPOT,
YBX1, YWHAB, YWHAE, YWHAQ, YWHAZ, ZWINT

Down-regulated or lower (269):
CHST15, GSTM3, NFKBIA, ATP5ME, IER2, MB, RPS6, COXFA4, AMIGO2, GIPC1, SYTL2, MT2A, CYFIP1, APMAP, STC2, ATP1B1, MCCC2, RPL32, AP2M1, STARD7, BTG1, ATP6V0E1, NDUFA10, GYG1, NQO1,
RBM39, RPL34, BAG3, LETMD1, ZNF146, RPL37, MGAT4B, MOAP1, RPS19, HSPA1A, PSMC5, MAPK3, VDAC2, SAT1, RPS23, ATF4, UBA52, IFT122, LAMA5, SSR4, PPT1, RPL36A, REEP5, RSL24D1, ERP29,
PSMD6, RPS12, SPANXC, SELENBP1, P4HB, RHBDF1, ATP5MC2, CCNI, RPL23, GUSB, UBP1, CEP15, RPL10A, RPS11, AP1G2, RPS9, APPBP2, PABPC1, TPM4, MYG1, SEMA4C, PARP6, RPS28, RAB25, NACA,
GABARAP, RPS29, CAMK2N1, CUTA, RPL24, CD9, SLC38A1, LRP10, PSMB4, CAPRIN1, RPL35A, FIS1, MYC, HILPDA, CD47, EEF1A1, RPLP2, AHCY, HACD3, NDUFAB1, SGCG, GRN, RPL18AP3, RPL12, SDC4,
HEBP1, CTSH, RPL17, RPL13A, ATP5F1E, APEX1, PFDN5, EEF1A2, GOLPH3, RPL9, RPL37A, RPLP0, VPS28, KDM5B, CDH1, CLDN3, MAGED2, APOD, MLPH, PTTG1IP, NFE2L2, HNRNPA1P10, RPS14P3, GDI2, ARF1,
LDOC1, RPS16, NDUFA1, UQCR11, RPL11, RPL27, ABCC5, NOSIP, PNRC1, JUP, RPS25, CDKN1A, SSR2, EIF3CL, NDUFB5, CLDN7, METAP1, RPL8, CHMP3, PABPC4, TM7SF2, SNHG32, ATP6AP1, PRSS8, ABCG1,
PLEKHF2, VTI1B, DSTN, RAB1B, CBX6, EEF1B2, ABHD11, VAMP8, PTPRO, CORO1B, ZDHHC7, RPS13, NR2F2, PMPCB, TMA7, EEF1D, CYBA, CYP1A1, PSMA5, CD24, RPS3A, TSC22D3, SLC24A3, CRIP2, SPATA20,
CLU, RPL28, CYB5R1, ENO1, RXRA, FBP1, H2AC25, ATP6V0D1, KRT18, PIEZO1, GPER1, MMADHC, NONO, EIF3D, ATP9A, CCDC47, TMEM43, SMYD2, RPL31, PABPC3, EIF3E, PSMG2, RPL7A, CDK5RAP3, RPS15A,
CDC37, SARS1, IMPDH2, SEC61B, MYL12B, TMEM59, CERS2, POLR2J2, SKP1, COX7A2, NSA2, CIRBP, PDIA3, RPS5, EIF4B, PLK2, ZNF217, H3P6, RPL27A, EIF4A2, TXNIP, NDUFB1, NPDC1, UBB, SUB1,
SH3YL1, SYNGR2, TBC1D9, HDGFL3, SPINT2, SLC12A2, HIGD2A, RPL18, CTSA, MARCKSL1, SLC35A1, NCOA3, ACKR3, TRAPPC2L, NME1-NME2, POLR2J, HSP90AB1, TOMM20, LXN, RPS18, TRIM37, SPDEF, NRCAM, PCBP1, RPS21,
CIB1, CSTA, NDUFA13, BAMBI, PNN, RPL41, FOXA1, ATP6V1G1, FAU, SRSF5, DYNLRB1, PNRC2, ATP6V0B, RPS4X, UQCRB, SLC39A6, VPS51, H2AC19, PIGP

Study: GSE4668
